Penfluridol
Homo sapiens, Enrichr library LINCS L1000 Chem Pert Consensus Sigs

Set type: genes differentially expressed after treatment with a drug or compound
Resource: https://maayanlab.cloud/sigcom-lincs/#/Download

Up-regulated or higher (244):
RGS3, SGCB, NRCAM, MT1H, LPAR6, SHB, BAALC, EFNA1, USP6NL, DNAJB9, DOK5, SORL1, LACTB2, ABCA8, SYT1, HSPB8, MAP7, QPRT, HOPX, LAT2, GALNT6, ZCCHC10, YAF2, PDLIM3, GPX7,
BMP4, MFAP2, ZBTB20, LGALS3, ID4, TRIM29, HBB, TNNC2, THBS2, FRZB, SQSTM1, CAMK2N1, HSPA6, S100A11, S100A4, IFITM1, CEMIP, GPM6B, IDI1, SPRY1, LIPT1, S100A10, IER5, NSA2, FBN2,
OLFML3, ZNF329, KLHDC8A, WIPI1, PHLDA1, PPP1R15A, SRPX2, MB, MYBPC1, GOLPH3L, EVI2A, POLG2, SLC30A1, C2CD2, FEZ1, PYCARD, PNO1, LAMP5, MSX1, SPON2, ZIC1, ATG3, L1CAM, ZNF586, SIX1,
KRT23, COMMD10, LRRC49, TCIM, PCOLCE, DNAJB1, PQBP1, RTN2, DDX39A, CDKN1B, CGRRF1, SCGB2A1, CRABP2, ANXA1, NPAS2, KLF6, LPIN1, CTH, GIN1, ADGRG2, IFRD2, MUC5B, KLHL41, BGN, CDK7,
GAS1, NOTCH2NLA, DDIT3, BMP7, CXCL12, IFI27, HMGCS1, EPHA3, SALL1, ISG20, TXNL1, NXT1, ITM2C, VCAM1, TUBB2B, HOXB6, SMPX, NDUFAF4, NFKBIA, ACYP2, SELE, SLC2A10, CST1, FXYD6, RBM7,
PLP1, ASS1, CYBA, NTRK2, PMP2, ATP1A2, SCGB2A2, LXN, GTF3A, CREM, SLPI, RGS5, VEZF1, DLK1, INSIG1, RGS16, CKS2, RPL36, METTL18, ZFP36L2, ICAM2, HILPDA, RAB9A, PGAM1, TAF9,
OAS1, LRRC17, SEMA6A, MRPL18, FZD10, PCLAF, TXNDC9, PSMB8, PDGFD, NOTCH1, LGALS1, TIMM9, DHRS2, CALML5, S100P, ATF3, ZFAND5, DUSP6, LY86, CXCL14, GOLT1B, SPATA7, PDGFRL, HERPUD1, CALHM2,
PLIN2, ZFPM2, HTRA1, FBXO11, JAM2, MUC16, TRAPPC13, MT1F, ARC, HSPA2, NDUFB11, SPRY2, HOMER3, S100A8, QKI, RAB29, IKZF1, KLK6, RPP38, DUSP11, CYTL1, HSPA1A, ADGRG6, CGA, ACAT2,
TPBG, PLK2, DNAJC12, PITPNC1, ZFP36, TNNI1, SERPINB1, FLT3, TOB1, FST, XBP1, RPP40, IFIT1, TGIF1, LYPD3, ARMCX1, SLC38A2, MYL6B, SMAD3, PDPN, CRIP1, ABCG2, SRGN, SLN, FXN,
TYROBP, CSRP1, FOS, AQP3, P2RX5, TNNT1, JAM3, SCRG1, CLU, SUV39H1, LYZ, CCDC59, SCNM1, LSM7, ACTA1, UCK2, ESR1, HBD, HEY1

Down-regulated or lower (249):
ABLIM1, ACO1, ACSL1, ACSL3, ACTN1, ADAM9, ADAMDEC1, ADARB1, ADH1B, AFP, AHCYL1, AK4, ALB, ALCAM, ALDH1A1, ALDH1A3, ALDH2, ALOX5, ANPEP, APLP2, APOB, APP, ARAP1, ARL8B, ARNT2,
ASNS, ATP1A1, ATP2B1, ATP6V0E2, ATP6V1D, AZGP1, BBS1, BCR, BRD1, CAV1, CBX6, CBX7, CBY1, CD40, CD52, CD59, CDK14, CES1, CHI3L1, CHST2, CIAO3, CKB, CLCN3, CLEC10A, CLSTN1,
CNN3, CPM, CRKL, CTSB, CTSH, CXADR, CXCL2, CXCL9, CYB5R3, CYFIP2, CYP1B1, CYP4B1, DDHD2, DEPP1, DGCR2, DHRS1, DNAJA3, DPYD, DSP, E2F2, EFNB2, EIF2S3, ELOVL5, ENPP2, EPB41L2,
EPHX2, EPPK1, EPS8, ERBB3, FADS3, FAM171A1, FAM3C, FGFR3, FHIT, FKBP1A, FKBP4, FOLR1, FUCA1, GALNT11, GALNT12, GBP1, GCLC, GIMAP4, GIMAP5, GLG1, GLS, GNA11, GNAI1, GPNMB, GSAP,
GSDME, GSN, GSTA1, HACD2, HAT1, HDHD5, HGS, HLA-DQA1, HLTF, HPGD, HPSE, IDO1, IFI16, IGFBP2, IGSF3, INPP5F, ITGA6, ITGB1, JAG1, JAK1, JCHAIN, KCNH2, KCNJ2, KCNK3, KCTD12,
KCTD5, KDM1A, KDM3B, KTN1, LAMP3, LAP3, LAPTM4B, LBH, LGALS2, LGMN, LMO4, LTA4H, MAGEA3, MAGEA6, MALL, MAMLD1, MAOA, MAPK1, MET, MMP12, MSN, MTCL1, MYH10, MYLK, MYRF,
NID1, NMT2, NMU, NPC2, NR3C2, NRXN3, OLFM4, ORC1, P2RY14, P4HA1, P4HA2, P4HB, PACSIN2, PALMD, PAPSS1, PCDH9, PDE8B, PDGFC, PEA15, PFKL, PFN2, PGC, PIN1, PLA1A, PLA2G7,
PLBD1, PLOD2, PMP22, POSTN, PPME1, PPOX, PRAME, PRKAR2B, PRKCB, PRKCZ, PRSS12, PRSS21, PSIP1, QDPR, RAB38, RARRES1, REG1A, REG3A, RIMS3, RNF167, RNPEP, RPA1, RTN3, RUBCNL, SERPINA3,
SERPINE2, SERPINI1, SFRP1, SH3BGRL, SH3GLB2, SIDT2, SLC16A1, SLC25A1, SLC25A6, SLC37A4, SLC3A1, SLC7A11, SLC7A7, SNRPD3, SNX10, SORD, SPINK1, SPINT2, SPP1, SPTBN1, STAG3, STAP1, STAT3, SUN1, TBC1D4,
TBC1D9, TCL1A, TCL1B, TES, TGFA, TGM2, TLR4, TM9SF2, TMPRSS2, TMSB15A, TOX3, TPD52, TRIB2, TRPM4, TTC3, TULP4, UGT8, USP7, WSB2, XK, YME1L1, ZCCHC14, ZKSCAN1, ZWINT
